Set: Nimodipine-10 mg/kg in Corn Oil-Rat-Heart-1d
Species: Rattus norvegicus
Database: Enrichr library DrugMatrix
Set type: genes differentially expressed in rat or human cells and tissues after a compound
Resource: https://ntp.niehs.nih.gov/drugmatrix/

Up-regulated or higher (222):
Spon2, Aoc3, Rpl23, Ppp1r18, Fhl1, Chkb, Igfbp5, Psmb7, Baat, Tpt1, Arap1, G0s2, Arid2, Xpo7, Gatad2b, Spop, Chchd3, Eif4e2, Fabp4, RGD1561181, Nptxr, Rai14, Serping1, S100a4, Fgl2,
Pnp, Tuba1b, Tln1, Ehd4, P4ha2, Adamts1, Srsf5, Anapc2, Ppp4r3a, Sec31a, Mag, Sae1, Papss1, Kdelr1, Ppm1f, Sparc, Obscn, Sert1, Col4a5, Gstp1, RT1-Da, Asic3, Rpl6, Psmc4, Dennd5a,
Inhbe, Cspg4, Dusp11, Npc2, Prdx1, Rexo2, Tgfb3, Rpl39, Sec11a, Pcmtd2, Khk, Fgf9, Faap24, Naxe, Txnip, Copa, Rps15, Tceal9, Ccdc80, Psmd13, Hrg, Smad5, Pklr, Pgam1, Nipsnap1,
Psmd11, Ccng1, Tacr1, Lmcd1, Nr3c1, Rhoc, Slpi, Mrps5, Ybx3, Scn7a, Jun, Csrp3, Lamp1, C1qc, Rps3a, Anxa5, Odc1, C18h18orf32, Lamtor1, Ywhag, Tubb5, Prdx2, Tmem38a, Btg2, Tmem50a,
Sparcl1, Anxa1, Pip5k1c, Ctbp1, Asxl1, Htra1, Igfbp3, Csrp1, Brd9, Agrn, Ghdc, Hacd1, Hspa8, Mfap5, Hopx, Glod5, S100a1, Glmp, Eif4a1, Dkk3, Dapk1, Cltc, Rps19, Flna, Septin2,
Rack1, Apoe, Gpat4, Cggbp1, Tmem14c, Rps6, Vim, Apoo, Acta2, Chrna1, Scn4a, Tnfsf12, Col5a3, Myh11, Eln, Ehd2, Psmb3, Plat, Tnf, Slc25a4, Bmal1, Akr1a1, Tgm2, Gda, Rps20,
Hmga2, Samm50, Phlda3, Kcnk3, Nlgn2, Nid2, Pcsk6, Timm13, Rpl12, Araf, Sh2b1, C1qb, Rtl8a, Acadm, Hsf1, Mtmr6, Apobec1, Ldha, Gsta2, Banf1, Dhrs1, Chst10, Myh9, Ctdsp1, Atp5mc2,
Plpp3, Kmt2b, Prph, Col5a1, Fkbp1a, Popdc2, Pdlim3, Capn15, Serp1, Cidea, Ppp1cc, Eif5b-ps1, Mbd3, Ak3, Med1, Coq10a, Depp1, Rpl10a, Maf1, LOC100910973, Tbce, Postn, Mgat3, Ezr, Unc5a,
Ccr5, Ephx2, Nedd4, Adamtsl4, Rpl10, Ccn2, Tpm2, Ndufa10l1, Ibsp, Tpsb2, Csde1, Gask1b, Map2k5, Tarbp2, Trim28, Ptgis, Fth1, Gpx3, Sars1, Adam15, Tep1, Rrad

Down-regulated or lower (378):
Acaa2 Acadl Acads Acadvl Acat1 Acot13 Acsl1 Acss2 Acta1 Actn2 Actr10 Adora3 Adprhl1 Adsl Afg3l2 Agl Aldh6a1 Amfr Anapc5 Ankmy2 Ankrd10 Ankrd13c Arf4 Arl2bp Arl6ip5
Arl8b Atp2b1 Atp5f1a Atp5f1c Atp5f1d Atp5mc1 Atp5mc3 Atp5mf Atp5pb Atp5po Atp6v0e2 Atp6v1c1 Azi2 Bcas2 Bckdhb Bhlhe41 Bpnt1 Btbd1 Btf3 Bzw2 C10h17orf58 Cacna2d1 Calm2 Casq2 Cav3
Cavin1 Cavin3 Ccdc141 Ccni Cd74 Cdc42 Cdc50a Cdk19 Cdv3l1 Cept1 Cert1 Chordc1 Chpt1 Churc1 Ciao2b Cipc Cisd1 Ckm Clic2 Clpx Clu Coa5 Commd8 Cops9 Copz1
Coq3 Coq7 Cox5a Cox6a2 Cox7a2l Cox8b Cpd Cpt1b Cryab Cs Cstb Ctnnal1 Cul3 Cxxc5 Cycs Daam1 Dars1 Ddit4l Ddx50 Ddx6 Decr1 Dhrs11 Dlat Dlg1 Dnaja2
Dnajc8 Dnajc9 Dnpep Doc2g Dot1l Dsp Dusp7 Dync1i2 Dync1li2 Echs1 Efnb3 Efr3a Egln1 Ehd1 Eif5 Etfb Fam162a Fcgrt Fhl2 Fundc1 Fyttd1 Gabarap Gbe1 Gja1 Golga4
Gpc1 Grpel1 Gspt1 Habp4 Hadh Hadhb Hcfc1r1 Herpud1 Hibadh Higd1a Hk1 Hmgn1 Hnrnpk Hprt1 Hrc Hsbp1 Hspa5 Hspb6 Hspb7 Hspb8 Hspe1 Htra3 Inpp5a Irf2bpl Irx4
Itga7 Klc1 Klc4 Klhl41 Kmt5a Lage3 Ldaf1 Ldb3 Ldhal1 Ldhb Lman1 LOC120102456 LOC685548 LOC690109 Lrpprc Lrrc4b Ltap1 Luc7l2 Macrod1 Manba Manf Marchf6 Mcm3ap Mcrip2 Mdh1
Mdh2 Mef2a Memo1 Mfge8 Mfn2 Mlip Mpc1 Mrfap1 Mrpl10 Mrpl15 Mrpl16 Mrpl3 Mrpl32 Mrpl41 Mrpl42 Mrpl43 Mrpl45 Mrps14 Mrps28 Mrps30 Mrps31 Mrps35 Mrps9 Mtmr2 Mtus1
Mtx2 Mxd4 Myadm Myadml2 Mybpc3 Myl3 Mylk3 Nap1l4 Napa Ndufa3 Ndufa5 Ndufaf8 Ndufb10 Ndufb11 Ndufb5 Ndufb7 Ndufb8 Ndufs2 Ndufs6 Ndufs7 Ndufv2 Nek9 Neurl2 Nexn Nfe2l2
Nme2 Nnt Nomo1 Nrep Nudt4 Pacc1 Pacsin2 Palm2akap2 Park7 Pcbp1 Pde4dip Pdk1 Pdk2 Pdp1 Pecr Penk Pfkm Pgk1 Plbd1 Pln Plpp7 Pmpca Pnpla2 Ppargc1a Ppfibp1
Ppp2cb Prkar1a Psenen Psma4 Psma6 Psmb4 Psmd2 Psmd4 Ptcd3 Ptgr2 Ptpn11 Pxmp2 Qki Rab11b Rab5if Rbbp7 Rbis Rbm18 Rbm39 Rbm8a Rcan2 Rere Retreg1 Retsat Rhbdf1
Rhot1 Rnf10 Rnf130 Rpp14 Rps11 Rps8 Rpsa Rsrc2 S100a16 Scoc Scp2 Sdhd Secisbp2l Selenoh Serbp1 Serf2 Sgcb Sh3bgr Slc25a3 Slc30a9 Slc35f5 Slc38a2 Slc4a1ap Smap2 Snrnp27
Snrpb Snw1 Sod1 Sod2 Sorbs1 Sorbs2 Sox18 Spink8 St3gal5 Stard7 Sub1 Suclg1 Dst Sypl1 Tardbp Tbca Tceal8 Tcf4 Tefm Timm10 Timm17a Timm23 Timm8a1 Tle5 Tmcc2
Tmem11 Tmem126a Tmem65 Tmod1 Tmod3 Tnni3 Tnni3k Tomm20 Tpcn1 Tpm1 Tprg1l Trappc13 Trappc2 Trim72 Tsc22d4 Tsen34 Tspan12 Tspan3 Ttc1 Tubb4b Txlnb Txn1 Txndc12 Uba2 Uba3
Ube2b Ube2j2 Ubl3 Ubxn6 Ugp2 Uqcc2 Uqcrc2 Uqcrh Urod Usp28 Utp3 Uxt Vamp5 Vdac2 Vdac3 Vegfa Vps51 Wbp2 Wdr1 Wdr13 Wsb2 Ybx1 Ywhah Zbtb7a Zc3h15-ps3
Zeb1 Zfand6 Zfp36l1
